# CPC012 HT29 6H-BRD-K89626439-10.0

Organism: Homo sapiens
Source: Enrichr library LINCS L1000 Chem Pert
Set type: genes differentially expressed after treatment with a drug or compound
Resource: https://clue.io/

Up-regulated or higher (53):
- ABL1 (ABL proto-oncogene 1, non-receptor tyrosine kinase)
- ACTN2 (actinin alpha 2)
- APOE (apolipoprotein E)
- ARHGAP33 (Rho GTPase activating protein 33)
- ATP11B (ATPase phospholipid transporting 11B (putative))
- ATP2C1 (ATPase secretory pathway Ca2+ transporting 1)
- AVP (arginine vasopressin)
- BATF (basic leucine zipper ATF-like transcription factor)
- BCL6 (BCL6 transcription repressor)
- C1orf56 (chromosome 1 open reading frame 56)
- C5 (complement C5)
- CACYBP (calcyclin binding protein)
- CAPN10 (calpain 10)
- CASP10 (caspase 10)
- CCDC144A (coiled-coil domain containing 144A)
- CHST5 (carbohydrate sulfotransferase 5)
- CLEC4A (C-type lectin domain family 4 member A)
- CNTN1 (contactin 1)
- CRISP1 (cysteine rich secretory protein 1)
- CRTAP (cartilage associated protein)
- CXCL11 (C-X-C motif chemokine ligand 11)
- DNAH9 (dynein axonemal heavy chain 9)
- DSG2 (desmoglein 2)
- EDA (ectodysplasin A)
- ENSA (endosulfine alpha)
- EPAS1 (endothelial PAS domain protein 1)
- EPN2 (epsin 2)
- FBXL6 (F-box and leucine rich repeat protein 6)
- FRS3 (fibroblast growth factor receptor substrate 3)
- FZD1 (frizzled class receptor 1)
- GDI2 (GDP dissociation inhibitor 2)
- GID8 (GID complex subunit 8 homolog)
- GM2A (ganglioside GM2 activator)
- GPER1 (G protein-coupled estrogen receptor 1)
- GPR12 (G protein-coupled receptor 12)
- HBB (hemoglobin subunit beta)
- HNRNPH2 (heterogeneous nuclear ribonucleoprotein H2)
- MAPKAPK5-AS1 (MAPKAPK5 antisense RNA 1)
- MNAT1 (MNAT1 component of CDK activating kinase)
- NAXD (NAD(P)HX dehydratase)
- NOTCH1 (notch receptor 1)
- OSER1 (oxidative stress responsive serine rich 1)
- PHGDH (phosphoglycerate dehydrogenase)
- PKP3 (plakophilin 3)
- PLPBP (pyridoxal phosphate binding protein)
- PLS1 (plastin 1)
- PLXNB1 (plexin B1)
- PPIG (peptidylprolyl isomerase G)
- PPP1R14B (protein phosphatase 1 regulatory inhibitor subunit 14B)
- PRG4 (proteoglycan 4)
- PSMA7 (proteasome 20S subunit alpha 7)
- RFPL2 (ret finger protein like 2)
- SLC30A10 (solute carrier family 30 member 10)

Down-regulated or lower (12):
BZW1 PTPRK NSUN6 SH3BP5 OPRM1 AGFG2 ABHD6 KNOP1 DPP6 LPGAT1 LDAH TBPL1
